Gene set: 123-Trichloropropane-108 mg/kg in CMC-Rat-Kidney-1d
Species: Rattus norvegicus
Database: Enrichr library DrugMatrix
Set type: genes differentially expressed in rat or human cells and tissues after a compound
Resource: https://ntp.niehs.nih.gov/drugmatrix/

Up-regulated or higher (274):
Abca2, Acaa2, Acadvl, Acox1, Adora3, Agpat1, Agrn, Agxt2, Aifm1, Akr7a3, Ankrd13c, Anp32a, Anpep, Araf, Arhgap27, Arhgef18, Asic3, Atp5f1d, Atp5mc3, Atp5mf, Baat, Bach1, Bag3, Banf1, Bmal1,
C13h1orf116, Capn15, Cbs, Cbx6, Ccnt2, Cdk19, Cdkn1c, Cfl1, Chchd3, Chd1l, Chd3, Chd4, Chst10, Cldn7, Clta, Cltc, Cnpy3, Coa5, Col4a1, Col6a3, Copa, Crat, Crtap, Ctbp1, Ctdsp1,
Ctsh, Cxcl12, Cxxc5, Dapk1, Dcn, Defb1, Dgkg, Diaph1, Dlat, Dock8, Dpp7, Dusp7, Echdc2, Efr3a, Ei24, Eif5b-ps1, Elovl1, Enpep, Ep300, Eps8, Ergic1, Ermp1, Etnk1, Fam111a, Fam20c,
Fat1, Fbln5, Fhl2, Fmnl1, Fth1, G0s2, G6pc1, Gabarap, Galnt11, Gatm, Gclc, Ghdc, Glb1, Gldc, Glmp, Glul, Glyr1, Grn, Gstm1, Gsta3, Gstp1, Hand1, Hao2, Hectd1, Hip1, Hipk1,
Hipk2, Hk1, Hmga2, Hrg, Hspe1, Icam1, Id2, Id3, Igfbp3, Immt, Inmt, Inpp5f, Ivns1abp, Kank1, Kansl3, Kcna2, Kcnt1, Kdelr1, Kgd4, Khk, Kiaa1191, Klf9, Kmt2b, Kmt5a, Lamtor2,
Larp4b, Ldhb, Lgals3bp, LOC120102456, LOC685548, Lrp2, Ltbp4, Luc7l2, Maf, Mag, Mapk8ip1, Mast3, Mbd3, Mdh2, Med1, Mgat3, Mgp, Micos10, Miga2, Mllt6, Mmp2, Mpp1, Mpst, Mrfap1, Mrps12,
Mrps5, Msrb1, Mtarc2, Myh9, Ncln, Ndrg1, Ndufa3, Ndufb11, Ndufb5, Ndufs2, Nedd4, Nfib, Nherf1, Niban2, Ninj1, Nisch, Nlgn2, Nlrp6, Nme2, Nptxr, Nr0b2, Nr2f2, Nudt4, Oplah, Pabir1,
Pah, Palm2akap2, Pccb, Pck1, Pcmtd2, Pcsk7, Perp, Pgap6, Pias1, Plbd2, Plcg1, Plec, Pnpla2, Popdc2, Prodh1, Prodh2, Ptcd3, Ptpn23, Pts, Pyroxd2, Rab11fip3, Rai14, Rb1, Rbbp6, Rbbp7,
Rere, Retsat, Rfk, RGD1561181, Rhoa, Rmnd5a, Rnasek, Rpl29, Rpl6, Rps11, Rps17, Rps3a, Rreb1, Sat2, Scnm1, Sdcbp, Sdhb, Sec31a, Selenop, Septin4, Sgta, Shank3, Shmt2, Slc22a18, Slc30a9,
Slc3a1, Slc4a4, Slc6a18, Slc6a8, Slc9a3, Slpi, Smpd1, Son, Sorbs1, Sparc, Spon1, Sptbn1, Src, Stard7, Strn4, Stt3b, Sult1a1, Sult1c2a, Tacr1, Tceal9, Tgoln2, Thnsl2, Timm13, Tjp1, Tln1,
Tmem205, Tmem50b, Tmem51, Tns1, Tpcn1, Trak1, Trim28, Txn1, Ubr4, UGT1A6, Upb1, Uqcrh, Vamp2, Vegfa, Vps51, Wbp2, Wdfy1, Wnk1, Wwc2, Zbtb7a, Zfand6, Zfp469, Zmynd8

Down-regulated or lower (326):
Swi5, Ddc, Tgm2, Lactb2, Zfp36, Tspan12, Bpnt1, Btg2, Babam1, Eci3, Cox5a, Clns1a, Rraga, Smim14, Sec11a, Gc, Fmo1, Pgrmc1, Cltrn, Txnip, Rps8, Yrdc, Tmem14c, Mrps23, Nit2,
Churc1, Phb2, Cyp4a8, Slco1a1, Tubb4b, Rab11a, Hnmt, Sh2b1, Plpbp, Hspa4, Selenof, Prph, Wls, Npm1, Rdh16, Ppp2ca, Cryz, Unc50, Gfm1, Cd63, Slc13a2, Pgcka1, Arpin, Ppp1cc, Mrps7,
Calm3, Lias, Gnpnat1, Acsm2, Park7, Bnip3l, Rps10, Grhpr, C18h18orf32, Atp5po, Rida, Os9, Glyatl2, Emc3, Anapc5, Slc22a2, Tpm4, Ppm1b, Gng13, Mgll, Cand1, Ube2b, Snw1, Mrpl28, Samm50,
LOC690109, Ankmy2, Akr1b1, Umod, Tmlhe, Prdx2, Pttg1ip, Slc25a4, Slc3a2, C1h11orf58, Papolb, Tspan3, Tbca, Etf1, Cox7b, Higd2a, Sumo3, Rin2, Rpl12, Smagp, Uso1, Mogs, Plac8, Ppp1r1a, Acadm,
Tnc, Hmgn3, Atp5f1a, Calm2, Gamt, Cd74, Mif, Tmem183a, Arl2bp, Pecr, Ezr, Lrpap1, Pitpnb, Rrp7a, Osgin1, Kifc1, Ibsp, Wdr1, Ltap1, Tmt1a, Pdia3, Dstn, Gucy1b2, Ldha, Irf2bpl,
Nrep, Sod1, Herpud1, Cycs, Mpc1, Vdac2, Comt, Suclg1, Alas2, Fxyd2, Nsun2, Dnaja2, Idh3g, Slc25a10, Smad5, Psmd6, Per1, Gdi2, Ldhd, Anxa1, Cd48, Sptlc1, Get4, Rpl39, Cxcl16,
Eef1b2, H1f0, Ptpn13, Dio1, Chmp5, Mcee, Cnn3, Cdc50a, Glod5, LOC103690178, Ndufa10l1, Cwc27, Crym, Pkig, Pllp, B3GNT1, Itm2c, Smim7, Cdh1, Ppp1r18, Rps6, Ncaph2, Apcs, Trir, Rnh1,
Hprt1, Rab17, Adi1, Hadhb, Fahd1, Ggh, Canx, Tmed4, Il33, Alb, Rps20, PTHR1, Lamp1, Dao, Rtcb, Pmpca, Serp1, Ifrd1, Zdhhc16, Bkgd, Mgst1, Gpx3, Tmem252, Fam120a, Xylb,
Vps29, Selenoh, Pgam1, Akr1a1, Igfbp5, Snx5, Dynlt3, Amacr, Ctsd, Grpel1, Arl6, Atp1b1, Pgk1, Usp20, Rheb, Apoo, Bckdhb, Nsdhl, Terf2, Atp6ap2, Flna, Bpgm, Tsc22d1, Rpl10, Usp3,
Tst, Ctsl, Rnf181, Folr1, Zfp36l1, Cldn3, Hsbp1, Cisd1, Eif5, Acy1, Dmgdh, Prps1, Ccng1, Haao, Fbp1, Echs1, Tmem50a, Psmb3, Mrpl41, Ldhal1, Gsta2, Psma1, Snapin, Cdc42, Minpp1,
Snrnp27, Ndel1, Plekhb2, Fh, Nfe2l2, Fbxl5, Acsl3, Tmem222, Ybx3, Arf4, Ehhadh, Bsg, Nat8f3, Gal, Dst, Dnpep, Gstt3, Bri3, Hip1r, Rpl32, Timm23, Coprs, Spp2, Hspa5, Tff3,
Sec22b, Nudt16l1, Slc7a12, Raly, Derl1, Ndufb8, Cib1, Acta2, Faap24, Gclm, Psma6, Bzw1, Slc35b3, Cndp1, Fos, Atp6v1c1, Atp5f1c, Hspa8, Rab29, Fmc1, Hnrnpk, Ndfip1, Tmem147, Eif2s2, Odc1,
Osbpl9, Plau, Acss2, Fmo3, Npc2, Anapc11, Cdo1, Zfx, Bnip1, Ap2m1, Ttc1, Cmbl, Sub1, Tagln2, S100a16, Depp1, Ccdc47, Naxd, Use1, Ren, Washc3, Ncbp1, Edf1, Slc25a30, Atp5pb,
Ranbp1
